Organism: Homo sapiens
Source: Enrichr library Diabetes Perturbations GEO 2022
Set type: genes differentially expressed in disease samples or models against controls
Resource: https://appyters.maayanlab.cloud/#/Gene_Expression_T2D_Signatures

Up-regulated or higher (194):
FOSB, PSMA8, GGN, NPC1L1, PCDHB5, NDST3, GPBAR1, SPATS2L, DNAJB1, CX3CR1, CALY, RGS6, FXYD7, RIBC1, ASXL3, CBLC, DNAJB4, CALCR, SLC15A1, ADH7, KCNJ2, ARC, WSCD2, FAM228B, CCNJL,
HSPA1B, COXFA4L2, SLC10A4, PER1, UBC, P2RX2, ZCWPW2, GPRC6A, GABRA2, PET117, CSPG4, ATCAY, MC4R, LRRC3B, PCDHA6, LILRA5, THBS2, KCNJ10, APOC3, SSTR1, YY2, TMEM100, LMO3, ANKMY1, HAUS5,
HTR3A, ATF3, BEAN1, CNTNAP4, USP2, C2CD4A, PGM5, SCN1A, MAFA, MORC1, TREM1, PNMA1, GEM, CNTN2, SPATA45, EPB42, GALNTL6, CCDC18, FAM167B, SERPINA9, MAGEB3, EGR3, IGSF21, FGF11, BEND6,
MEIKIN, BMP4, EGR2, PRR16, CCDC154, TEX12, TNF, CLDN11, PDE11A, GPR6, IRS2, FAIM2, PTH1R, GEMIN4, MDH1B, NR4A1, FAM131B, RBP7, CBX8, MIP, LGR6, LRRC18, RSPO2, ZFHX4, HECW1,
OPRL1, SLC35G3, C1QL2, SLC25A31, RXFP2, ARL9, HS3ST5, PTPRO, GCG, ADAMTS18, FOXS1, CBLN4, GPR150, BDKRB1, C2CD4B, AVPR1A, TMEM266, IL12B, DPYSL4, CFAP52, ADCYAP1R1, SPACA4, KLHL38, ATP2B3, APOBEC4,
HGF, GABRA5, GAPDHS, TMEM119, DPF3, TBXA2R, L3HYPDH, ANKS1B, PSMB11, ZSCAN30, DPYS, IL1A, LRRTM3, MROH8, EGR4, SOST, PCDHB7, OPRM1, KCNJ9, IFNB1, SUSD5, RASL11A, LRRC38, PGR, KCNA5,
KANK4, GABRG2, PDZRN4, TTLL2, GFRA3, EGFLAM, MYOCD, PRRG3, RTP1, GNG13, NAP1L5, SIX1, NR4A2, CEND1, ATP4A, ZMYND12, ALDH1A3, FOS, HSPA1A, FHL5, FFAR3, TMEM255B, PRAP1, ELAVL2, RRH,
PRMT8, OSM, LUZP2, TSPEAR, EIF4EBP3, CACNA1G, GRM2, KCP, RNF17, SBSN, NME9, SLC5A7, RASD1, ADRA2C, TBX15, FBP1, TLX1, MGARP, APBA2

Down-regulated or lower (125):
MARCO, PRSS3, ADAM8, ZAP70, P2RY10, LTB, TNFSF8, DUOX2, BLK, TNFRSF13C, CTLA4, SH2D2A, ICOS, SASH3, B3GNT5, SOAT2, DCSTAMP, CXCL9, VCL, TIMD4, ANKRD1, POU2AF1, GABRP, MS4A1, CSF3,
TCF7, GIMAP7, GPR18, IGSF23, GAL, FCMR, CD3G, MYO1G, IRF4, CD6, TBX21, MYB, PYHIN1, CACNA1S, PLAC8, PRODH2, CCL8, PRND, TRAF1, CD2, CD79B, CXCR5, PTPN7, SP110, CD19,
PRM1, WNT7B, SDC1, KRT19, STAT4, BTLA, MACC1, SLPI, KRT20, PGLYRP1, KRT23, GFI1, ITGB7, MMP7, GATA3, IZUMO1R, MAB21L3, CCR7, IL9R, B3GNT7, BANK1, CD37, B4GALNT1, UBD, DUOXA2,
CHDH, SPRR1A, RAET1E, MYO1E, PAX5, SP140, TNFRSF13B, TRAF3IP3, CD4, HMGCS2, SPIB, LY6D, LCN2, GALNT3, SLC4A11, CYP1A1, BCAT1, FCRLA, MCOLN2, SELL, GPR171, FLNC, IL2RB, TREML2, CD3E,
LTF, LFNG, CTSE, ITGB4, CD28, MPZL2, CD5, GJB4, MEF2B, TNFRSF8, PTPN22, GPR55, SGK2, ANTXR2, CYTIP, CXCR3, CSF2RB, CCR6, RUFY4, MZB1, JCHAIN, ALPK1, MUC6, CXCL5, CTSW

Gene set: GSE67991 Ffar3-Ffar3-KO Mm Islet
Study: GSE67991
